Organism: Homo sapiens
Source: Enrichr library HDSigDB Human 2021
Set type: gene signatures collected for Huntington's disease research
Resource: https://www.hdinhd.org/

Genes (97):
FAM131B, PLAC8, TRAPPC2, SMARCA1, STK26, RPS6KA3, SLC18A3, TCEAL8, SMS, TRIM66, IGFBP4, TCEAL9, MERTK, BTG2, PHF6, ENOX2, MORC4, TCEANC, RAB40AL, BST2, SLC9A7, ATP11C, OFD1, SSC4D, RHOBTB2,
DOCK11, ARRB1, AHRR, FIRRE, HS6ST2, GJA5, PRDX4, TCEAL5, ATP1A2, MYO7A, SAT1, RPS4X, PUDP, MTM1, GRAMD2A, TCEAL7, WDR44, CD82, RUMY1, TRPV6, EIF1AY, PRPS2, SRPX2, BCLAF3, BEX1,
STAMBPL1, CD22, CEBPA, RGS16, EIF1AX, RUMY3, CYP3A5, MOSPD1, CLDN15, OVOL1, RUMY2, TMSB4X, HERPUD1, ABCA5, STAG2, RAB40A, SLC16A12, MBNL3, MOCS1, TAB3, GEMIN8, BEX3, RAB40B, TXNIP, S100A4,
PJA1, TRANK1, EPB41L4B, TCEAL3, TCEAL1, SP6, OCRL, DBP, EFNB1, RUMY4, RADX, MORF4L2, RAB9A, CCBE1, CDKN1C, FAM199X, PABIR2, TSPAN15, KLHL13, TMEM92, CALHM5, BEX2

Gene list: Down-regulated Genes In HD Vs Control Brain Endothelial Cells GSE97100
Study: GSE97100
